# cisplatin homo sapiens gpl96 gse15308 chdir

Organism: Homo sapiens
Source: Enrichr library Drug Perturbations from GEO 2014
Set type: genes differentially expressed after treatment with a drug or compound
Resource: http://www.ncbi.nlm.nih.gov/geo/

Up-regulated or higher (45):
UBE2D1, H2BC12, H2BC5, AOX1, MLF1, TNFRSF11B, TRIM5, STOM, DUSP6, OASL, MSMO1, TSPAN8, TUBB2A, ABO, ZNF23, TAX1BP1, SMARCA1, CYP51A1, LCN2, PSPH, ATP2B1, PLAT, IL18, TNFSF10, H4C4,
FUBP3, H2BC4, ZNF468, ADK, BCL6, H2AZ2, NCALD, ARL6IP1, GM4787, DLGAP5, NCF2, WFDC6A, CDK1, APOL1, MFAP5, PTGER4, H2BC9, AXL, HMMR, LSM5

Down-regulated or lower (70):
ABCB9, ACIN1, ARHGDIA, ASCC2, ATP1A3, B4GALT1, BCL2L1, CASP2, CAVIN1, CDK11A, COPA, CPT1A, CREBZF, CSHL1, DHX9, EGFR, EIF1, EIF4G1, EPAS1, ERBB2, EXOSC2, FAT2, FBN2, FLOT2, GINS4,
GNL3L, GPD2, GPR135, GPR39, GSN-AS1, HFE, HSPH1, INS, IQGAP1, KCTD20, LAMP1, LILRA1, LSM12, MCL1, MCM4, MCM5, MLC1, OGFR, ORF61, PCDHGC3, PDE4A, PIAS4, PIGO, PKP2, PPT2,
PSD4, PTPRO, RAB6A, RALGDS, RAP2B, SART3, SEL1L, SEPTIN9, SMC3, SOX21, SRRT, STIP1, TES, THBS1, TRIO, U2AF2, WASHC4, XDH, ZBTB17, ZNF609

Study: GSE15308
